Organism: Homo sapiens
Source: Enrichr library Diabetes Perturbations GEO 2022
Set type: genes differentially expressed in disease samples or models against controls
Resource: https://appyters.maayanlab.cloud/#/Gene_Expression_T2D_Signatures

Up-regulated or higher (152):
ABCC3 ACCSL ADAM18 ADGRG3 ADH7 AIRE ALDH3A1 ALOX15 AMELX ANKMY1 ANKRD61 ANKRD65 APOL6 APOM AQP7 ATP6V1E2 BAAT BAIAP2L2 BHLHA15 BPIFA1 CABS1 CAPN9 CBY3 CCDC169 CCR2
CD2 CD8A CDH3 CEACAM19 CEACAM3 CELA2A CFTR CHRNB4 CIITA CLCF1 CLDN9 CLEC12A CLNK CNTD1 COLEC10 CPB2 CYP19A1 DHH DIO1 DMBT1 DNAH8 DPPA2 DRC5 DSCC1 DUSP13B
EPSTI1 EQTN FAM24A FBXO43 FOXA3 FOXB2 FOXH1 FRK FUT7 GABRR1 GALR2 GCM1 GDF3 GFY GPR152 GPX6 HOXA7 HOXC9 HPSE2 IGFALS IHH IL21 IL4I1 KCNK18 KIF18B
KRT23 KRT35 LHB LRRC19 LRRC43 LTF LY6D MAGEB3 MESP2 METTL21C MGST2 MST1 MUC1 MUC13 MYOZ2 NKX6-3 NPFFR1 OBP2A OBP2B OSM PCSK9 PDE6H PKHD1 PLG PON1
POU1F1 POU2AF1 PRKAG3 PRODH2 PRSS41 PRSS57 PSRC1 QRICH2 RASSF10 RBM47 REG3G RGS9BP RHAG RUFY4 S100A5 SAMD7 SEC14L3 SERPINA10 SERPINC1 SH3RF2 SLC10A6 SLC22A12 SLC24A1 SLC2A2 SLC38A4
SLC3A1 SMCO1 SPATA32 SPOCD1 STPG3 SYTL3 TC2N TCAF2 TCF24 TDRD12 TERT THAP8 TIGIT TLR1 TLR9 TMEM207 TMEM235 TRIM75 TRPM1 TTLL2 UBTFL1 UGT2A1 UNC93A UTS2R VAX2
VWDE WDR38

Down-regulated or lower (179):
SAA1, STPG2, SOX14, GSDMC, BAIAP3, LHFPL1, TNNI2, RGS1, LCK, CRHBP, KLF2, GLRA1, VSIG1, CNGA1, GCK, F7, SLC18A3, CPNE7, ITIH4, TACR1, PLAUR, EFCAB6, SLC17A6, SOX15, CXCL13,
LRRC25, CNTN5, CLEC12B, TRIM43B, GPR6, TSLP, EVX1, ASGR2, FIBCD1, CBLN2, MC4R, ERN2, CAMP, NDST4, BATF3, BCO1, DNAJC22, GRP, PAX7, DGKK, WNT8B, OCM, PHOX2B, UGT2A2, TMEM182,
GABRQ, MB, TNFSF11, SPRR1A, HSD17B2, PRR29, TFAP2D, KLK8, BRS3, MMP3, KCNV1, CDHR1, MS4A2, LHX9, CKMT2, STK32B, PDYN, APOB, HOXA4, SLC6A4, CHAT, ARHGAP36, TMEM71, CBLN4, PLCZ1,
CRIP1, CD300E, S100A8, VIP, USH1C, GDA, TACR3, NGB, SMC1B, DBH, CLCNKA, MEIS2, SSTR4, TMEM215, KCNK15, KCNC2, ASB16, GAL, HTR1A, SLC22A1, NRGN, TOX3, HOXD4, TAC1, SHOX2,
SLC5A7, FAM110C, APOH, HTR3A, TMEM156, GLRA3, PRKG2, TNNT2, AVPR1A, CYP2E1, SIX3, ADAMTS13, HCRTR1, APOA4, CAPN11, CRACR2A, SLC6A2, CLDN5, RASGRF2, SNTG2, UGT1A9, LHX6, NR4A3, EOMES, TBX4,
EPX, CALCR, PLN, LHX2, ECEL1, CAMKV, LMOD2, ACAP1, GIMAP5, SLC26A9, EGR3, DUOXA2, ESR1, HTR4, DRD2, MCHR1, FITM1, SLC25A31, KCNA10, ANKRD34C, KRT27, NOSTRIN, SST, JPH2, MPZ,
GABRA5, STK31, TMEM217, TRDN, PAX5, TNNT3, NPS, MYOT, CRYGS, ALB, POU4F2, SLC4A9, TNNT1, CHODL, LRRC69, CCER2, DOC2A, KBTBD13, PRPH, IRX4, KCNH5, KCNIP2, DDN, LPAR5, RXFP3,
LARS2, CLDND2, TAGLN, SERTM1

Gene set: GSE149468 Fasting-12Hrs Mm Cerebellum
Study: GSE149468
